chlorhexidine-2025
Homo sapiens, Enrichr library Old CMAP

Set type: genes differentially expressed after treatment with a drug or compound
Resource: http://www.broadinstitute.org/cmap/

Up-regulated or higher (100):
APP, SECISBP2, PCYT1B, PPP1R12B, MT1F, SPPL2B, NPL, FASTK, DUS4L, SYMPK, PNRC1, MT2A, GNL3L, NQO1, CYB561, TUBGCP2, TNFAIP1, RWDD3, AURKA, CWF19L1, MBD3, MSH3, RNF2, SNX11, SH3BP2,
ELMO2, TMEM63A, FSCN1, FEZ2, CTSS, CRTC1, SMARCC1, GK, MT1E, TMEM45A, FAS, TCF3, TM2D1, ABHD3, RHPN1-AS1, IFT25, LAMP2, JAG1, PLEKHG3, SEPTIN6, PIAS4, TES, MAGOHB, RNF144A, STEEP1,
PKP3, PIK3CG, CDC42BPA, TBC1D4, CTH, USF2, ARRB2, RORC, ITM2B, CHAC1, PDLIM1, SLC30A1, CTRC, TCAF1, ENAH, PIDD1, MZF1, TCF7L2, AKT3, PSPH, ASMTL, ZNF426, G0S2, CDC27, CHRNB2,
LYRM9, MT1H, ASB8, PCNX4, MT1HL1, MT1G, GCDH, CIDEC, PELI2, KLF13, CAST, PDCD2, MT1X, SCAF4, SOCS5, LOC729164, APPBP2, ATP6V0A2, CFAP74, MT1M, CCPG1, NFAT5, EID1, TBXT, IFNA17

Down-regulated or lower (100):
ACP6, ADM, ADORA2B, ADRB2, ANAPC2, ANXA2P2, APOC2, ARFRP1, ARMC6, AXIN1, BCL2L14, BCL7C, C1orf54, CAMLG, CCDC47, CDIP1, CHRNA6, CHST5, CLPB, CNP, COPS7B, CTDP1, DBF4B, DDX31, DEPDC1,
DYRK4, E4F1, EDEM2, EFL1, ERCC3, FAF1, FBXW4, FHIP2B, GBA1LP, GMPPA, GNA12, GPHN, GPR27, H1-4, H2BC7, HACD3, HHIPL2, HIRA, HS1BP3, IFIT2, KCNN1, KIFAP3, KLHL12, KPTN, LAMP5,
LMF2, LOC100292959, LOC171220, LUC7L, MGAT1, MINDY1, MLC1, MLYCD, MTERF4, MTG1, NCKAP1L, NPPA, OR7E156P, ORC1, PALM, PCSK7, PDPR, PHLDA2, PHLDA3, PIGL, PIK3C2B, PIK3R5, POR, PRDM13, RECQL4,
RNASE6, SLC12A7, SLC25A22, SLC29A3, SLC39A1, SLC39A7, SLC8B1, SMG9, SPR, STN1, TFDP2, TIAM2, TNKS2, TRIM26, TRIM66, TUBA3C, TUBA3D, UBE2NL, UNC93B1, WWC2, ZNF124, ZNF32, ZNF529, ZSCAN5A, ZSCAN9
